Organism: Homo sapiens
Source: Harmonizome dataset Tahoe Therapeutics Tahoe 100M Perturbation Atlas
Set type: drug perturbation
Association: gene-drug perturbation associations by differential expression of gene following drug perturbation
Measurement: gene expression by RNA-seq

Increased expression (100):
- CDH6 (cadherin 6)
- FOXP2 (forkhead box P2)
- CADM2 (cell adhesion molecule 2)
- PEG10 (paternally expressed 10)
- HSP90AA1 (heat shock protein 90 alpha family class A member 1)
- PCLO (piccolo presynaptic cytomatrix protein)
- MKI67 (marker of proliferation Ki-67)
- POTEF (POTE ankyrin domain family member F)
- UACA (uveal autoantigen with coiled-coil domains and ankyrin repeats)
- PCDH9 (protocadherin 9)
- ERBB4 (erb-b2 receptor tyrosine kinase 4)
- HDAC9 (histone deacetylase 9)
- ZNF608 (zinc finger protein 608)
- RBMS3 (RNA binding motif single stranded interacting protein 3)
- COL11A1 (collagen type XI alpha 1 chain)
- ZNF292 (zinc finger protein 292)
- HS3ST5 (heparan sulfate-glucosamine 3-sulfotransferase 5)
- CDH19 (cadherin 19)
- ZEB2 (zinc finger E-box binding homeobox 2)
- XPO1 (exportin 1)
- CTNNA3 (catenin alpha 3)
- PCDH18 (protocadherin 18)
- EIF4G2 (eukaryotic translation initiation factor 4 gamma 2)
- MEF2C (myocyte enhancer factor 2C)
- TENM2 (teneurin transmembrane protein 2)
- COL5A2 (collagen type V alpha 2 chain)
- RAPGEF2 (Rap guanine nucleotide exchange factor 2)
- ID3 (inhibitor of DNA binding 3)
- TCF12 (transcription factor 12)
- ADGRL3 (adhesion G protein-coupled receptor L3)
- METAP2 (methionyl aminopeptidase 2)
- SEMA3D (semaphorin 3D)
- TENM3 (teneurin transmembrane protein 3)
- SORBS2 (sorbin and SH3 domain containing 2)
- CDC14A (cell division cycle 14A)
- SIPA1L1 (signal induced proliferation associated 1 like 1)
- LRP12 (LDL receptor related protein 12)
- CSMD3 (CUB and Sushi multiple domains 3)
- ADGRV1 (adhesion G protein-coupled receptor V1)
- MBNL1 (muscleblind like splicing regulator 1)
- ATM (ATM serine/threonine kinase)
- TOX (thymocyte selection associated high mobility group box)
- ANKS1A (ankyrin repeat and sterile alpha motif domain containing 1A)
- SSH2 (slingshot protein phosphatase 2)
- RABGAP1L (RAB GTPase activating protein 1 like)
- TOP2A (DNA topoisomerase II alpha)
- RAD51B (RAD51 paralog B)
- KIF4A (kinesin family member 4A)
- TEAD1 (TEA domain transcription factor 1)
- EGFR (epidermal growth factor receptor)
- ANKRD33B (ankyrin repeat domain 33B)
- NFAT5 (nuclear factor of activated T cells 5)
- CHD9 (chromodomain helicase DNA binding protein 9)
- ZFHX4 (zinc finger homeobox 4)
- LRBA (LPS responsive beige-like anchor protein)
- RPL23 (ribosomal protein L23)
- EIF3E (eukaryotic translation initiation factor 3 subunit E)
- UBR3 (ubiquitin protein ligase E3 component n-recognin 3)
- CSRNP3 (cysteine and serine rich nuclear protein 3)
- HIVEP2 (HIVEP zinc finger 2)
- PHF21A (PHD finger protein 21A)
- CENPF (centromere protein F)
- PRAG1 (PEAK1 related, kinase-activating pseudokinase 1)
- MTDH (metadherin)
- TOGARAM1 (TOG array regulator of axonemal microtubules 1)
- ANKRD17 (ankyrin repeat domain 17)
- SUB1 (SUB1 regulator of transcription)
- SEMA3C (semaphorin 3C)
- ASPM (assembly factor for spindle microtubules)
- FILIP1 (filamin A interacting protein 1)
- OSBPL6 (oxysterol binding protein like 6)
- TBC1D5 (TBC1 domain family member 5)
- NCAM2 (neural cell adhesion molecule 2)
- SMC4 (structural maintenance of chromosomes 4)
- MYO10 (myosin X)
- RB1CC1 (RB1 inducible coiled-coil 1)
- FST (follistatin)
- NSMCE2 (NSE2 SUMO ligase component of SMC5/6 complex)
- RPLP0 (ribosomal protein lateral stalk subunit P0)
- GPHN (gephyrin)
- RUNX1T1 (RUNX1 partner transcriptional co-repressor 1)
- CORO1C (coronin 1C)
- SERTAD2 (SERTA domain containing 2)
- TSEN15 (tRNA splicing endonuclease subunit 15)
- GSE1 (Gse1 coiled-coil protein)
- SEM1 (SEM1 26S proteasome subunit)
- RAB22A (RAB22A, member RAS oncogene family)
- HYCC1 (hyccin PI4KA lipid kinase complex subunit 1)
- EPB41L2 (erythrocyte membrane protein band 4.1 like 2)
- DYNC2H1 (dynein cytoplasmic 2 heavy chain 1)
- KDM6A (lysine demethylase 6A)
- SAMD4A (sterile alpha motif domain containing 4A)
- ALDH7A1 (aldehyde dehydrogenase 7 family member A1)
- VPS13B (vacuolar protein sorting 13 homolog B)
- GLS2 (glutaminase 2)
- PRH1 (proline rich protein HaeIII subfamily 1)
- PARD3B (par-3 family cell polarity regulator beta)
- CYP20A1 (cytochrome P450 family 20 subfamily A member 1)
- RPS4X (ribosomal protein S4 X-linked)
- LOC102724023 (glutamine amidotransferase class 1 domain containing 3B)

Decreased expression (100):
HSPA5 HSP90B1 PTMA VIM BACH2 FNDC3B PGAP1 ZFAND3 ITGAV TMSB10 AHNAK CTNNA2 TSC22D2 GAPDH IMMP2L SLC5A3 PHIP NRG1 FAM171B RPL35A RTN4 KDM3A TPR MRPS6 GULP1
NEBL ADAM9 LHFPL6 NR6A1 H1-0 DLG1 TRIO RPLP1 P4HA1 SLC38A2 YES1 THOC2 SUPT5H RPL34 POLR2A TPT1 RPS8 BMPR2 RBM39 WSB1 NCOR2 SLC2A3 NUCKS1 TANC2 DSCAM
MAP4 RAI1 STRN3 IQGAP1 EMP1 PSMA7 RPL19 CANX SPAG9 PGK1 XIAP SETD5 ZFPM2 FBXL20 NOP58 BIRC6 SRP54 PTPN12 CAPZA1 BBX APP PNISR PKM RLF S100A10
RPL37 DENND5B NTM TBL1X CSDE1 MRPS30 MED13L MARCHF6 LAMC1 RAD21 RPS24 SRGAP1 RPS10 RPS21 RPL31 AFF4 TARS1 MACF1 CLTC ACTG1 RPL6 CHD1 RIGI SEC31A ACTR2

Gene set: Bentamapimod_NCI-H661
Bentamapimod perturbation in NCI-H661 cell line (Tahoe Therapeutics)
